# roxarsone-5470

Organism: Homo sapiens
Source: Harmonizome dataset CMAP Signatures of Differentially Expressed Genes for Small Molecules
Set type: small molecule perturbation
Association: gene-small molecule associations by differential expression of gene following small molecule perturbation
Measurement: gene expression by microarray

Increased expression (99):
KIF21B, CNKSR2, GNS, MCF2L, TFPI2, KIF5A, ACTG2, GLB1L, TRIO, SIRT3, SYDE1, MYBPC3, BMP2, KMO, CD300C, SCN10A, ERG, NSD2, CES3, RBBP4, ZBTB48, SDHB, MRTFA, DST, TRIM25,
SLC47A1, POFUT1, PTBP3, NDUFA2, SPAM1, TBC1D2B, CYP2C9, FGF9, WTAP, ARHGEF11, ING1, ZNF204P, LRRC23, GAL, HNMT, WDFY3, LEFTY2, SLC1A7, ZBTB22, CRABP1, PIK3CD, RPH3A, BPY2, KRT17, CNOT9,
LINC00597, ZNF318, GSTA4, NOX1, ALDOB, RNASE2, WDR76, MZF1, DDX17, CLEC11A, RNF6, CROCC, ZNF75D, XRCC6, PPP2R3A, MPO, FRS2, ERAP1, MAGEA5P, BCL2L1, IFT140, CASD1, PRPF31, EIF2S2, SP1,
CSF1R, TNPO2, RAD54L2, ENO3, ADAMTSL4, PYGB, TAOK2, COLEC10, ACAA2, TK2, FRMPD1, CCDC93, PDLIM5, RUNDC3A, CFLAR, WHRN, FAM120C, SRRT, BIN1, VPS53, LOXL2, IL6ST, RPS6, TAF1C

Decreased expression (99):
- ABCC4 (ATP binding cassette subfamily C member 4 (PEL blood group))
- ALKBH4 (alkB homolog 4, lysine demethylase)
- ARHGAP45 (Rho GTPase activating protein 45)
- ARHGEF10L (Rho guanine nucleotide exchange factor 10 like)
- ASPHD1 (aspartate beta-hydroxylase domain containing 1)
- ATG7 (autophagy related 7)
- ATP7B (ATPase copper transporting beta)
- BTBD2 (BTB domain containing 2)
- BTF3P12 (basic transcription factor 3 pseudogene 12)
- CBX4 (chromobox 4)
- CCDC88C (coiled-coil and HOOK domain protein 88C)
- CCNL2 (cyclin L2)
- CD302 (CD302 molecule)
- CDKN2AIP (CDKN2A interacting protein)
- CENPO (centromere protein O)
- CEP170B (centrosomal protein 170B)
- CGREF1 (cell growth regulator with EF-hand domain 1)
- CHST11 (carbohydrate sulfotransferase 11)
- CISH (cytokine inducible SH2 containing protein)
- CLASRP (CLK4 associating serine/arginine rich protein)
- CLDN9 (claudin 9)
- CTDNEP1 (CTD nuclear envelope phosphatase 1)
- DBNDD1 (dysbindin domain containing 1)
- DET1 (DET1 partner of COP1 E3 ubiquitin ligase)
- DRC4 (dynein regulatory complex subunit 4)
- EDEM2 (ER degradation enhancing alpha-mannosidase like protein 2)
- EHHADH (enoyl-CoA hydratase and 3-hydroxyacyl CoA dehydrogenase)
- ENO2 (enolase 2)
- ETAA1 (ETAA1 activator of ATR kinase)
- FAM186A (family with sequence similarity 186 member A)
- FAM86C1P (family with sequence similarity 86 member C1, pseudogene)
- FBXO31 (F-box protein 31)
- GNG4 (G protein subunit gamma 4)
- GNL1 (G protein nucleolar 1)
- HMOX1 (heme oxygenase 1)
- HPS6 (HPS6 biogenesis of lysosomal organelles complex 2 subunit 3)
- HS3ST3A1 (heparan sulfate-glucosamine 3-sulfotransferase 3A1)
- INO80D (INO80 complex subunit D)
- IRF6 (interferon regulatory factor 6)
- JMJD4 (jumonji domain containing 4)
- KATNIP (katanin interacting protein)
- KCNMB4 (potassium calcium-activated channel subfamily M regulatory beta subunit 4)
- KDM5C (lysine demethylase 5C)
- KLC2 (kinesin light chain 2)
- KLF2 (KLF transcription factor 2)
- KRI1 (KRI1 homolog)
- LGALS3BP (galectin 3 binding protein)
- LIN7B (lin-7 cell polarity scaffold B)
- LRP2 (LDL receptor related protein 2)
- MACO1 (macoilin 1)
- MAGOHB (mago homolog B, exon junction complex subunit)
- MANBA (mannosidase beta)
- MOSPD3 (motile sperm domain containing 3)
- NHEJ1 (non-homologous end joining factor 1)
- ONECUT2 (one cut homeobox 2)
- OR7E47P (olfactory receptor family 7 subfamily E member 47 pseudogene)
- OTUD3 (OTU deubiquitinase 3)
- P2RY2 (purinergic receptor P2Y2)
- PC (pyruvate carboxylase)
- PIK3C2B (phosphatidylinositol-4-phosphate 3-kinase catalytic subunit type 2 beta)
- PIM2 (Pim-2 proto-oncogene, serine/threonine kinase)
- PIP5K1C (phosphatidylinositol-4-phosphate 5-kinase type 1 gamma)
- PLEKHO1 (pleckstrin homology domain containing O1)
- PLEKHO2 (pleckstrin homology domain containing O2)
- POLA1 (DNA polymerase alpha 1, catalytic subunit)
- POMZP3 (POM121 and ZP3 fusion)
- POPDC3 (popeye domain cAMP effector 3)
- PRSS8 (serine protease 8)
- PSKH1 (protein serine kinase H1)
- PTK6 (protein tyrosine kinase 6)
- RAPGEFL1 (Rap guanine nucleotide exchange factor like 1)
- RASA2 (RAS p21 protein activator 2)
- RIBC2 (RIB43A domain with coiled-coils 2)
- RNF43 (ring finger protein 43)
- SCAI (suppressor of cancer cell invasion)
- SCML2 (Scm polycomb group protein like 2)
- SETMAR (SET and mariner transposase domain methyltransferase)
- SH2B3 (SH2B adaptor protein 3)
- SLC17A5 (solute carrier family 17 member 5)
- SLC25A23 (solute carrier family 25 member 23)
- SLC3A1 (solute carrier family 3 member 1)
- SLC9A1 (solute carrier family 9 member A1)
- SPHK1 (sphingosine kinase 1)
- SPIDR (scaffold protein involved in DNA repair)
- SREK1IP1 (SREK1 interacting protein 1)
- STARD13 (StAR related lipid transfer domain containing 13)
- SULT1E1 (sulfotransferase family 1E member 1)
- SULT2B1 (sulfotransferase family 2B member 1)
- TGFBRAP1 (transforming growth factor beta receptor associated protein 1)
- TRAPPC11 (trafficking protein particle complex subunit 11)
- TTC23 (tetratricopeptide repeat domain 23)
- UBE2NL (ubiquitin conjugating enzyme E2 N like (gene/pseudogene))
- VCPIP1 (valosin containing protein interacting protein 1)
- WDR19 (WD repeat domain 19)
- XYLT2 (xylosyltransferase 2)
- ZNF574 (zinc finger protein 574)
- ZNF586 (zinc finger protein 586)
- ZNF639 (zinc finger protein 639)
- ZNF701 (zinc finger protein 701)
